# Genes Up-Regulated In Pons Of 18 Week Old WT Mice Vs Atxn 1 154Q/2Q Mice Both Treated With Vehicle GSE114674

Organism: Mus musculus
Source: Enrichr library HDSigDB Mouse 2021
Set type: gene signatures collected for Huntington's disease research
Resource: https://www.hdinhd.org/

Genes (29):
Adarb2, Cartpt, Cdc42ep4, Cdh22, Cdyl2, Cit, Dchs2, Dok3, Dok6, Fat3, Gpam, Hipk2, Igsf21, Kcnc1, Kif21b, Kif5a, Mtss2, Nectin1, Nkain1, Notch3, Nptx2, Nt5c1a, Oprm1, Prag1, Shc3,
Slc6a6, Syn3, Tbc1d16, Zfhx2

Study: GSE114674
